Gene set: LJP006 A375 24H-PI-103-10
Species: Homo sapiens
Database: Enrichr library LINCS L1000 Chem Pert
Set type: genes differentially expressed after treatment with a drug or compound
Resource: https://clue.io/

Up-regulated or higher (160):
NUPR1 MFAP5 TCEAL4 SDCBP LOC399491 GAB2 KCNN4 OPTN TFPI2 H2BC12 H2AC6 TRPS1 DAB2 NRN1 NPC1 NT5E TCF25 POLD4 CHI3L1 TGFBR3 ETS2 CCNB1IP1 CAMLG VAT1 CD55
NOP53 PGLS ORAI3 VPS41 TOX3 GREM1 PNRC1 ICAM1 GOLGA8A ASAH1 IGF2R ADH1B SH3BP5 DIAPH2 BEX4 SNHG32 CTSK MMP3 MMP1 PKD1P1 CD52 RETREG1 MGAT4B CLEC11A SLC35E2B
KLF5 LXN N4BP2L1 TSPAN4 ATP9A PLAGL1 SPOCK1 HIGD2A GTF2H1 GATA2 CSNK2A2 H2BC5 C14orf132 RRAGD SLC16A6 ZNF91 LETMD1 IPO7 LOC100507619 ABCC3 GPNMB FHL1 GSE1 DDX17 GOLGA8B
CAPN3 NPC2 TNC RSRP1 RPL22 MAGEA3 AHNAK2 RPL31 LOC100170939 ANKRD10 IMPDH2 SPAG9 PIGP N4BP2L2 SOD2 VPS51 CXCL9 MAFF ZNF277 QPCT CFB SLC6A15 RSL1D1 STK39 VPS13C
RRAGC WDR45 EPS8 NPDC1 TMEM63A SYBU GSDME NEAT1 LGALS3BP GSN PDE4DIP SLC67A1 RPL36 RAB3GAP1 ETV1 RPL28 KMT5B IDS HLA-DQA1 CES2 MET ESD NPIPB3 RABGAP1 KDSR
YBX3 CCN3 CELF2 SERPINF1 OGT REPIN1 ANXA4 IRS2 GRB7 MVP STX1A DNAJB2 HMGA1 TPP1 C1RL IGBP1 SRRM2 CXADR DGLUCY RGS10 EEF1A2 EPHA3 TSC22D1 SULT1C2 SLC25A6
CAMK2N1 CREBL2 MAN1A1 ITPR3 GATAD1 THBS3 CEP68 CEBPB NPIPA1 SQSTM1

Down-regulated or lower (152):
ACAT2, ALDOC, ANP32E, APOBEC3B, AQP3, ARHGDIB, ASF1A, ASF1B, ATAD2, AURKA, AURKB, BAG3, BIRC5, BUB1, BUB1B, CCNA2, CCNB1, CCNE2, CCNF, CDC25A, CDC42, CDC45, CDC6, CDK1, CDKN3,
CENPA, CENPE, CENPU, CEP55, CKS1B, CSRP1, CSTA, DBF4, DLGAP5, DTL, E2F8, EGLN3, ESPL1, F3, FEN1, FGFR3, FOXM1, FSTL1, GCLM, GINS1, GINS2, GLIPR1, GMNN, GTSE1, H2AX,
H2AZ1, HAT1, HJURP, HMGB2, HS3ST1, HSPA14, HSPA1A, HSPA5, IGFBP3, ITGAE, JPT1, KIF11, KIF15, KIF18B, KIF20A, KIF4A, KPNA2, KRT13, KRT5, LAMP5, LAPTM5, LMNB1, LMNB2, LTF, MAD2L1,
MCM10, MCM2, MCM4, MCM5, MCM6, MCM7, MELK, MKI67, MYBL2, NAT1, NCAPG, NCAPG2, NCAPH, NEK2, NES, NRGN, NUDT1, NUP85, NUSAP1, OIP5, P3H2, PARP2, PBK, PCCB, PCLAF,
PDIA3, POLE2, POLE3, PRC1, PRPF4, PSMB3, PSRC1, RAD23B, RAD51, RANBP1, RFC2, RFC3, RFC4, RGS2, RPA2, RPA3, RRM2, S100A2, S100A8, S100A9, SDF2L1, SEPHS1, SFN, SHCBP1, SIVA1,
SKP2, SLC16A3, SLPI, SMC2, SNRNP25, SPC25, SPRR3, SRGN, STMN1, STRA13, SUV39H1, TACSTD2, TIMELESS, TK1, TMPO, TOR3A, TPM4, TPX2, TRIP13, TSPAN13, TUBA4A, TUBB4B, TUBG1, UCHL1, VRK1,
YKT6, ZWINT
